CRCGN012_HEPG2_24H:G05
Homo sapiens, Harmonizome dataset Carcinogenome Chemical Perturbation Carcinogenicity Signatures

rotenone 2.52 um perturbation at 24 h in HEPG2 (Carcinogenome)

Set type: small molecule perturbation
Association: gene-small molecule perturbation associations by differential expression of gene following small molecule perturbation
Measurement: gene expression by L1000 assay

Increased expression (920):
KIFBP, E2F2, INPP1, TIMP2, BZW2, CLPX, ADGRE5, TXNRD1, LCN2, FOSL1, ABCC5, MVP, PRKCD, IER3, MTHFD2, STX1A, POLD4, SQSTM1, LRP10, NPC1, DNAJB2, EGR1, ZFP36, VAT1, SQOR,
ACOT9, NANOS3, CASC3, PNKP, IGFBP3, DRAP1, IL4R, TRIB1, STAP2, MYC, IKBKE, PPP1R13B, ARHGEF2, GRB10, PMAIP1, C2CD2L, SOX4, CAB39, MAFF, MLLT11, AARS1, CSNK1E, ANO10, PPARD, LOC127933115,
UBQLN2, SMAD3, VPS37B, NUP58, MBTD1, MCOLN1, MBNL2, CLTB, NOL3, WDR7, PSMD2, SLC35F2, CNPY3, ATOSB, PCDHB11, PRKCQ, KCNG2, MAPK13, PRKCH, OSGIN2, NPDC1, KCNJ6, HSD3B2, FHL2, TMC7,
MTERF3, TOMM34, RALB, IL37, GLRX, SPINT1, MICALL1, CLIP4, YARS1, MGLL, ALAS1, SLC9A3, MBNL1, GSTZ1, EIF4EBP1, SERPINE1, ADCYAP1, PLA2R1, F2R, ZNF440, ARPIN-AP3S2, STK10, PHKA1, IKZF1, ITGB5,
CASS4, LYN, CNTNAP3B, TERF2IP, MFNG, REL, CHRM5, VEZT, TACR3, ISOC1, LOC100652777, MAPKAPK2, KCNV2, DSG2, NOS1AP, TEX10, ZYX, EXOC6B, SSX1, ANO1, RFNG, TP53BP2, KDM6B, COQ8B, PSPC1,
NFKB2, CYCS, CMKLR2, ADGRG1, SNAP25, BLVRA, LIM2, KCNJ3, BRDT, CCKAR, FOXN1, N4BP3, CPNE7, MAGIX, TICAM1, KLHL21, ZBTB7C, GNAI1, AP2A2, NRDE2, JOSD1, TAPT1, GRIK3, OR2F2, CSRNP2,
AANAT, MOK, S1PR2, CAMTA2, FGF22, ATF3, OXCT2, LAMB4, MPIG6B, ARL14, OR1A2, SLC27A3, ZMYM2, DUSP6, DOP1B, GRAP2, POU6F2, SSTR1, OR2J3, GFOD1, CACNA1C, MUC1, LGALS13, EFCC1, OR7A10,
GATA3, ST8SIA3, BPY2B, EPB41L4A, GABRP, OR2B6, PLK3, SRPX2, CDK17, SYNPO2, POU3F3, ZNF549, PTTG2, CLDN7, TGFB1I1, MAGEC3, LOC128125814, IGF2BP2, BYSL, PPRC1, MLNR, SPSB1, PTK6, ITGA9, ZMYM5,
SCG5, IMPG1, DDIT4, FN3K, CCDC82, SNX16, ADO, CD247, ZFAND1, HAND2, PAGE1, CKMT1A, SHROOM2, SPINT4, ATP6V1E1, BMX, FFAR2, IFNA5, HOXB8, KLHL4, MED15, HSD17B14, GABRA3, PLA2G2F, DUSP5,
STXBP2, PLSCR2, DUSP3, STEEP1, CFLAR, ACOXL, OR1A1, PLEKHA6, DNMT3A, ITGA5, MAPK4, SLC9A1, PRSS50, KDM5A, LGALS9C, SSTR4, KCNJ9, CTSL, IFNA1, RBPMS, CD55, H2BC17, TTBK2, H4C7, FBXO7,
IL12B, MTUS2, NPIPA6, ATXN3L, ABHD5, CLDN4, NPVF, PTPN12, RXFP3, SBSPON, GLRA1, GCM2, PAFAH2, SH3GLB1, CHRNB4, SNTG2, EPN2, HIC1, ATG2A, PDGFA, HID1, EDA, DUSP8, GFPT1, CCNT1,
TEX12, EIF2B2, POU2F3, OR10H2, FSTL4, CDK7, GFM1, RIOK3, F2RL1, TP53AIP1, NPHP1, PCK2, AKAP13, NECTIN2, FAM135A, SHC1, AIPL1, PPP2R3C, CST8, KLRF1, SUN2, SCNN1B, SLC44A4, FOXD3, H2AC7,
STAT5B, TBC1D22B, AKAP5, ARAP3, ZNF343, TRPM6, BAG1, DTNB, GRIK4, PLA2G2E, SLC26A3, OR7A17, ANP32D, B3GALT4, GP6, ZFPM1, H2BC6, SLCO2A1, FLCN, GDPD2, ATP8B1, RGS17, CATSPERG, ZNF81, SARS1,
ZNF674, TPSD1, RCVRN, CDK5R1, ZNF407, AMHR2, KPLCE, ZNF550, SCN7A, USH2A, HAPLN2, MAP7D1, NAPSA, CRYBA1, PDE6C, P4HTM, NMBR, HECTD3, EDDM3B, ELMO3, CHRNB3, IFNA2, NR5A1, OPN1SW, NABP1,
COL19A1, CHIT1, RHOC, CSDC2, TAS2R13, S1PR5, AGBL3, PHF14, GRIN2A, KLHL24, PPM1A, KISS1, MYH9, GNAT3, OR1D4, TGM5, PRAF2, EPN3, RAD21L1, PARD6B, RHBDF1, KCNMB3, SEMG2, CDHR2, TNFSF14,
PRSS8, DRD3, DRD1, TEAD3, RRP12, ZBTB35, GHSR, SYNGAP1, KRT35, USP53, CFAP68, ARFGEF1, MYH15, AP2M1, BEAN1, CRYBA2, PTPN20, TMEM140, VPS37C, H2BC15, UBR4, APOL5, MCL1, LMBR1L, CEACAM1,
INPP5K, CLEC5A, PDZD8, IL36R, ABLIM3, EIF2B5, PRKCE, DOCK6, TRPC5, TRPC7, KNL1, CCDC144A, TEP1, NPY2R, ITPKC, SCRT1, DCC, GTF2E2, FURIN, ZNF516, GHITM, CCDC68, H1-3, ADGRG3, ELOA2,
NKX2-1, CCL27, GJA9, KIF13B, TMEM144, ADAM21, RPS6KA2, INSRR, TRHR, FGF16, HOPX, POM121L2, ADAM8, PER2, P2RX3, GSC2, NT5M, RFX3, KLF6, SYT5, POLR2K, OR10C1, PURG, OR3A1, SPO11,
ACKR2, KCNK3, YIPF3, CLCA4, ZNF780B, EDN2, GARS1, PAX4, LTBR, NIBAN1, GABARAPL1, MSR1, CRK, PDCD1LG2, PHC2, NYX, CCNF, ZNF586, IL19, MBOAT7, LILRB5, LINC02210-CRHR1, NEUROG2, P2RX4, PPARGC1B,
EFNA2, TFCP2L1, GUCA2B, AHNAK2, MAST2, EXTL1, PSORS1C1, EDDM3A, GTPBP2, POU1F1, ST3GAL5, PDE6A, ZNF682, TSBP1, AP3B2, KCNH6, MEF2D, ATP8B3, BCL2L10, KLF7, LRIT1, BMP10, SLC12A6, STXBP5L, P2RY10,
IFNA8, PYGB, ZNF358, MTRF1L, ZNF391, KCNE1, TRPV4, PITPNM3, OR1E1, PORCN, PLA2G4C, CNTN5, PILRA, ZBTB10, SIGLEC8, PPP2R5E, FOXE3, HCRTR1, ADRA1A, OTUD7B, TIGD6, CDX4, OCM2, H2BC4, ZNF460,
BMP15, TRIM3, GABRR1, CATSPERB, CTNNAL1, GJA8, CKMT2, EHMT1, SPICE1, NHERF2, C6orf89, NLRP2, DAPP1, MPHOSPH8, PTPRN, APBB1, OR2J2, OR11A1, ANKRD34C, DOT1L, CDHR1, LHFPL2, KRT12, GABRG3, ALOXE3,
LDLRAP1, PHF20L1, FAM13C, CCL1, GIPR, EPHA3, LRRC3, RPS6KA5, PARVA, FOXC2, ZNF701, NT5E, KLF3, FBXO22, TIE1, NOTCH1, PAPOLB, EPB41, ZNF80, H1-1, IFNA21, RAPGEF5, MTMR11, ELF3, PRR15L,
SOX21, CYSLTR1, CD72, ITPR3, DNASE1L2, DNAJC12, RAB3B, OR2C1, WDR46, H2BC9, H2BC14, LCOR, FRMD1, RRH, GFI1B, MYH13, DCAF4, CD3E, B3GNT3, KIF24, ERN1, FAAP20, MC5R, PRRG4, MORC1,
KRTAP5-3, HOOK3, FPGT-TNNI3K, CRHR2, EPS15L1, DNAJB12, ZNF750, ARMCX4, PAEP, TCIM, PRKG2, IKZF4, DRD5, NOX3, ONECUT2, CCL2, BRD1, ZNF585B, PLEKHB2, TAS2R16, ZNF442, PSD3, CYP11A1, NR1D2, WDR47,
FAABTP, SERPINB8, CDKL2, PLA2G7, NRL, PAQR5, VNN1, ABCG1, AIRE, GPRC5A, KLRC4, PPP2R5B, ZNF254, GNL3L, LOC107987462, RBM26, IFNW1, DYNC1H1, ST8SIA5, CD300A, PDZD7, SLC8A1, OR2B2, DNAH17, RUNDC3A,
PF4V1, GALP, SLC7A1, SMAGP, ZNF157, SYP, CCDC85B, HSFX2, SYT1, AAK1, DAGLA, KCNQ4, PKD2L2, ARHGAP22, CARS1, CASR, STXBP3, MT1G, KCNK13, CATSPER2, EVX1, ASIC3, OR2F1, IL3, PBOV1,
ZNF749, NHLH1, SLC25A31, SSBP2, ATXN7, PER3, ACAP2, FGF12, IRAK3, VHL, ELOVL1, GSPT1, PDE12, GNG13, AOC1, KHDC1L, JMJD1C, ARL8B, GTF2H3, PCDHGA8, CASP10, DNASE2B, MAP3K13, RNF17, CD6,
TMEM223, XCR1, OCLN, DOCK5, TTC22, ZNF132, MFSD6, DGKB, IL7R, ADRB1, SHH, OMP, SPTBN5, EZH1, MXD1, AMPD3, LONRF3, PIK3R5, RELB, KDM5C, DYRK1B, SMARCA4, SLC20A2, ACTN3, SLC4A5,
NFKBIE, UNC13D, OTOR, SLC6A9, AMH, MMP23B, FAR2, NKX6-1, CORO2A, LMTK2, KRTAP9-9, OR2W1, TEF, MROH9, GNAT1, PCDHA9, REPS2, NCAM1, KCNH2, ITGA10, ZNF335, PXDC1, OPN1MW3, GLRA3, CBX4,
TM4SF1, TBCEL, VILL, HES2, PCDHGA5, YY1AP1, GCNT4, KIAA0513, PHLDA2, NOX5, APPL2, JPH2, INHA, ABL2, FOXJ3, DBF4B, GPR25, MICU2, SMPDL3B, BTNL2, FOSL2, CORO2B, CCR3, ARAP2, DDX54,
NR3C2, SPAG1, PRRG2, RIMBP2, GPR75, THOC5, H2AC4, FOXO3, PPP2CB, KRTAP1-3, BAALC, CHRNE, DOCK9, RFPL1, EFS, PDE2A, NPBWR2, SCARF1, ARHGAP8, GJA5, FBXL7, CHRM4, IFRD1, GNLY, ATG2B,
RBP3, SCN11A, CMA1, PPP1R15A, PPP2R2D, DNAJC17, TAS2R9, SOX14, QPCTL, PHAF1, CDY1, DENND4C, ZNF362, KCNC1, H2AC11, CD163L1, NSUN7, CABP5, PRDM8, C5AR1, MTNR1A, PICALM, GREB1L, GPR173, ITGB3,
PDE6H, FBXO24, CNGA3, MST1R, PDLIM3, MTMR7, HTATIP2, SLC29A3, RHOG, RNF103, TNFSF11, CRISP2, DHRS9, OPRM1, GBP2, POU6F1, TNFRSF11A, SLC43A1, ASCL2, SLC34A1, TACC2, AQP3, TANC2, COL13A1, PRICKLE3,
ZNF234, GPR68, NFASC, ZNF471, SUN1, MLH3, CD58, NR1D1, VPS50, TNFRSF10D, CDC14A, CD8A, PIK3CG, ETV3, DDX4, ADCY10, LAMC3, SYNJ2, KRTAP2-3, ABCA12, GIT2, SEC24D, POU4F3, HSPBAP1, ADGRF1,
BAIAP2, ACTN4, LOC124900275, ZBTB33, MTNR1B, HTR1F, ABHD18, FGF5, H3-4, PRDM16, SPATA1, BMP3, TFDP2, TDRD12, KRT86, NDEL1, ASB4, CDKL5, SLAMF7, MEP1B, PCDHGA1, CD160, CYP27A1, DCHS1, GPR135,
ITGB1, ZER1, GIPC1, LOC128966597, CRYBA4, MAGEB3, HMGA1, SPATA31A3, ZFP69B, BTC, PER1, MAGEB1, FGD6, ZNF3, CYP19A1, NDRG4, BICRAL, ZNF214, NRP1, USP29

Decreased expression (296):
TCTN1 B4GAT1 LSM6 BLCAP POLE2 CEBPA FDFT1 THAP11 NT5DC2 TARBP1 IARS2 ITGAE HMGCR ANKRD10 NUP85 SLC7A5 ICAM3 PLEKHJ1 HMGCS1 CDK1 PGAM4 PSMG1 TMEM109 PKIG PSRC1
SOAT2 ECH1 HAT1 LBR MYBL2 STMN1 ADI1 SUV39H1 HSPB1 SLC2A6 ABCB6 RPIA TOP2A INTS3 SNRNP25 ALDOC PGM1 PCNA CETN2 POLR1A NFIL3 USP6NL GTF2A2 P4HA2 PARP1
TBC1D10C LDHD IDI1 EPB41L2 BIRC5 RUVBL1 MRPS7 AURKB MLEC CCNA2 LRPAP1 NFKBIA PXMP2 HADH NUP93 CENPX NLRP2B TMEM97 HSPA1A DAG1 NENF HMOX1 MSMO1 G3BP1 ARFIP2
LSM5 PSME2 LOC124907782 RNASE7 KDELR2 CDKN1B HACD3 KANSL1 IDH1 UBE2L6 HMGA2 DECR1 UNC119B CDK4 RMI1 PPIC SNF8 CFAP20 PRPF4 PCYT2 STUB1 LAGE3 KLHDC2 MRPL11 HSD17B7
PIK3R4 TXLNA BNIP3 AGL CRELD2 DERA TK1 CCNB1 SCAND1 THAP12 CBR1 MCM10 TBC1D16 ASF1B TFDP1 STIMATE TMCO1 ZNF274 FKBP3 PGRMC1 NXT2 PLK1 TSEN2 BNIP3L TRMT5
GTPBP3 DBI GOLT1B GEMIN6 GINS1 GCSH NUDT1 TMEM50A AKR7A2 PRPSAP2 PAGR1 C2CD5 NME4 ALDH7A1 PAFAH1B3 TMEM243 PIGF HMGN1 POP5 MRPL39 SCD BMP4 SCCPDH GLT8D1 TMX1
EBAG9 ZDHHC6 ATRAID CIAPIN1 RBM15B DYNLT3 IFT52 VAV3 SNRPD3 MRFAP1L1 HMGN3 GYG2 MPHOSPH6 PCBD1 RFC4 CPNE3 NCAPG2 SSR1 MRPL34 MYCBP CETN3 RGS19 IL6 ZWINT DPM1
RBM4B SQLE FASTKD3 SPCS1 SLC25A1 BABAM1 FANCI MFF NR2F6 DSCC1 RAD51AP1 CENPS-CORT TCTN2 SACM1L MAD2L1 TRIP13 CRLF3 NEK11 CDC6 UXT CDC45 COG4 OCEL1 POLD3 AKAP8
FEN1 ITGB3BP MTX2 LGR5 UQCR10 SLC37A4 TATDN2 GPS1 UNC50 CHEK2 FIRRM GNAS RPA3 TCERG1 POLR2G WASHC3 RIDA FAM111A SAMM50 ALG8 IFT25 CASP3 PSMD10 DHX29 ZBED1
CDK5 DHCR7 DCXR THAP7 IGFLR1 ZNF83 CDKN3 AMZ2 NUP107 MSH6 SCML2 GSTK1 BPHL EIF4A3 LMNB1 MSH2 MEFV TIMM22 CD200 DAPL1 MIS12 MELK PRCP PAXIP1 COA3
YKT6 NQO2 HSD17B10 CHMP4B EMC6 AGMAT TMEM14A PMS1 PDIA4 FBXO5 DUT NUCB2 COQ9 PRR7 METTL18 TOR3A SPA17 NDUFC1 FOXO4 WASF1 MRPL16 GINS2 DBF4 CAAP1 MTHFD1
UBE2A FZD4 FKBP14 NIT2 SHQ1 GTF2E1 ITGB1BP1 NCAPD3 UNC119 ATP6V0B PDE6D WNT5A PSME1 RWDD2B EZH2 SLC2A4RG PIGN KIF11 DNAJC24 ACOT13 MCM5
